CRCGN017_MCF10A.TP53.M_24H:E13
Homo sapiens, Harmonizome dataset Carcinogenome Chemical Perturbation Carcinogenicity Signatures

emodin 50.48 um perturbation at 24 h in MCF10A.TP53.M (Carcinogenome)

Set type: small molecule perturbation
Association: gene-small molecule perturbation associations by differential expression of gene following small molecule perturbation
Measurement: gene expression by L1000 assay

Increased expression (960):
GFPT1, AARS1, CXCL2, DDX10, GLRX, MTHFD2, HMOX1, CCNA1, SLC1A4, SLC35B1, LOC128125814, P4HA2, KCTD5, WFS1, TXNRD1, AGR2, ATF4, NUCB2, HYOU1, DNAJB9, SLC7A11, CXCL3, TRIB3, ARHGEF2, CTSL,
DNAJB2, GARS1, CHAC1, CARS1, SQSTM1, CHIC2, NLRP4, SLC3A2, POLD4, SARS1, VSIG2, GRB10, PYCR1, CALU, TES, EGR1, XPOT, ASNS, GMPPA, FYN, LARP6, UFM1, HSPA13, CDK7, IFRD1,
HERPUD1, WIF1, CCDC92, TERF2IP, TMEM39A, FICD, PSAT1, FKBP14, EDEM1, COPB1, CADM1, MANF, MAP1LC3B, SLC2A10, LIF, PRAF2, UGDH, WIPI1, IL1B, CEBPG, GORASP2, PGM3, NCK2, ALAS1, CCPG1,
LYPLA1-TCEA1, ARCN1, VPS11, COPZ2, PHGDH, INHBE, PDGFA, MAP1B, RAP1GAP, GAA, USO1, SYNGAP1, AP1G1, TPBG, HDLBP, SHMT2, NFE2L1, GOLT1B, DYRK3, DNAJC3, TRIB1, CSGALNACT2, SERPINB8, NIT1, EGR3,
CREB3L2, MMP24-AS1-EDEM2, NBAS, KLHL21, HMGCL, STT3A, CDPF1, HSP90B1, SCFD1, ACTMAP, GCC1, EIF1, EGR4, IST1, ELF5, ARMCX3, TXNDC15, RIOK2, FNDC3B, ARFGAP3, SUCO, ZNF410, METTL25B, SPANXB1, ZFAND1,
HBEGF, UPP1, WARS1, STXBP1, PCK2, SEC24D, RTCA, ODR4, HSPA5, RELB, RAB3GAP1, TNFRSF12A, VIPAS39, FOXO4, RNF103, SYNE3, AXIN1, ABCG1, GID4, CASK, RBKS, NDEL1, CSRNP2, MED8, OSBP,
SEL1L, AMZ2, STC2, RPN1, P3H1, ANKRA2, CUL5, HAX1, PPIB, SEC24A, RBP4, CDK5RAP3, RMC1, NPDC1, STX1A, NRBF2, SIL1, MAFG, CCDC90B, NFKBIB, COPG1, TTC17, SEC61G, ZCWPW1, RAB11FIP2,
SERPINE1, CXCL5, ANO1, ZNF23, MNAT1, INHBB, RPS6KA2, PFDN2, ERBIN, TDO2, IER3, GTPBP2, SRP19, IBTK, SH3GLB1, ELL2, SERINC3, SHC1, NGRN, PJA2, H1-0, ZPR1, PMAIP1, CLDND1, UAP1,
TRIM8, SLC33A1, POPDC3, SSR3, CAMTA2, PHYH, IFT20, STX5, CRAT, BET1, SMARCAL1, SLC1A5, P4HB, TARS1, HBA1, PHLDA3, MAPK6, CRELD2, FAM114A1, ARF4, NUPR1, STX8, GMFG, SLC30A1, CDK5RAP2,
C6orf89, TFE3, ECH1, ATF6, EIF2AK3, SEC63, RPL39L, YARS1, RPN2, MBD5, PRRC1, EFCAB6, NGLY1, GOLGB1, EIF2S2, DDIT4, CCT6B, CD55, SNAPC1, SIRT1, TGIF1, TMEM214, USP21, CANT1, NMNAT2,
CDKL3, TSG101, CEP57, MARS1, CLIP1, MOSPD2, KDM5D, UBE4A, HOMER1, SYNM, TSC1, IGF2R, PRKRA, CDK2AP2, ZCCHC8, CABYR, MAP2K5, TCHH, KATNA1, CA6, ANKRD37, CIRSR, TRIP12, BEST1, SNW1,
GCLM, ALOXE3, WDR41, RUSC2, IL6, STX18, GADD45A, FBXL7, SLC38A2, SLC39A14, CALCOCO2, SLC6A9, ATXN3, JMJD1C, ZNF12, UFL1, BBX, ENTREP1, P2RX4, IL1A, BLVRB, ALG11, KCMF1, DPF2, BCAS3,
SLC35G2, GOSR1, ATG13, ATF3, UNC50, CYP4F11, BABAM2, CAPRIN2, MMP1, RAD17, MSX2, PIGP, LIN7A, TMEM156, FKBP9, KCTD13, IFI6, PPP2R5E, DLGAP4, CSGALNACT1, AZIN2, ITGA2, KIZ, DECR1, NARS1,
TXNL1, BTG1, FUT8, WBP4, DRC9, FKBP11, DDX43, RAPGEF2, GALK2, ZNF222, CTBS, OSGIN1, MARCHF3, GALC, GLG1, CREB5, RB1CC1, TSPYL2, MFGE8, GOLGA3, SAGE1, EIF2B2, MID1IP1, CDK17, CYB5R2,
MOK, FOSL1, ITCH, ARMCX6, APPBP2, KMT5B, RBM7, WDR19, DNAJC10, CEMIP, SSR2, TMEM260, ACVR1, PYGB, BBC3, IDUA, RCN1, APLNR, GCC2, NRCAM, KLHDC2, CYP11B2, SKIC3, DDX3Y, CDK19,
LMO4, CTNNA2, TAX1BP1, CHPF, DRAP1, LIN37, DPY19L1, LPAR1, IFT88, TRIM2, OLAH, EIF1AY, CELSR3, PDIA4, ZNF419, SEPHS2, INPP1, COL5A2, ULBP2, ZNF638, SNX6, CYP39A1, ANKRD11, DNAJC12, PTGS2,
XYLT1, SEC23B, UNC5B, NRDC, RCN3, ANXA5, ULBP1, DIABLO, DAZ2, ABCA12, NLRX1, PIK3C2G, SCCPDH, SLC35A1, SYT1, LRRC2, GSTZ1, SEC61B, ADGRD2, PIEZO2, NMRK1, RANBP9, UGGT2, KIFAP3, SLF2,
OSBPL9, SNAI1, SERP1, TRIP4, AKAP17A, TBC1D19, BAMBI, DERL2, LHFPL6, CYP24A1, EPRS1, AEN, SPANXA1, ADGRG2, FOS, USP9Y, STAMBP, STYXL1, MTFR1, OARD1, DYNC1LI2, KDM6B, ASXL2, ATG101, KDM4D,
ELMO2, BRAF, HAL, ERCC1, NTRK2, MORC4, G0S2, TTC21B, CBX4, ROPN1B, CLTC, RAB5A, RDX, NPY5R, SNAPC2, ATF7IP2, SEZ6L2, DNAJC1, BDNF, PRND, TNKS, UBXN4, DMRT1, FXR1, GDI1,
MAT1A, LONP2, CD63, MYOD1, TRPA1, CLCN3, PCM1, CETN3, RBBP6, RPGR, STAM, GALNT10, HABP4, OS9, FHL2, AMPH, JHY, PELO, HBB, LOC128125822, PDIA6, STAM2, CTF1, DKK1, MMP7,
ACTA2, PLCB4, CCDC15, EPS8, GOLGA8N, TM9SF3, PAMR1, TSPAN5, COL5A3, ARL4D, MOSPD1, EIF4G3, IFT27, TXLNA, ZC2HC1C, BSDC1, CLCN4, UBE2Q1, CCN2, TSPAN7, CXCL8, SRP54, NEK1, SMOX, P4HA1,
GABARAPL1, GARRE1, RWDD2A, ZFPL1, MARF1, SLC4A1AP, ATP2B1, ETV5, LOC124908558, BUD31, TERF2, FAM193A, IL11, BAZ2B, NCALD, ASCC1, CSRNP3, THSD1, PIBF1, RCBTB2, WWC3, BDKRB2, SEL1L3, RSRC2, PTHLH,
PPP1R15A, STAU1, DDR2, TMUB2, VEGFC, TMED5, SHCBP1L, SRGN, PTX3, RABGEF1, EFHC1, SETX, PLPPR4, PLAUR, PPM1E, SPACA9, TAF12, ITFG1, NNMT, PGR, GOLT1A, OXTR, PDGFRB, LCMT1, B3GNT3,
IGFBP4, CHRM3, AK6, MBD1, CASP9, ATG2B, SDK2, CAMLG, ELAVL3, TECPR2, VAMP4, ANKMY2, PSORS1C2, TEX14, NPC1, ITPR2, FGF13, RABL3, LOC127933115, RCAN1, CANX, SMURF2, MORN1, SLC67A1, NIBAN1,
CCDC7, HECTD4, MEF2D, PHF20L1, CDKN1B, YIPF6, GOLGA1, ADO, SRPK2, UFSP2, KIN, GNB5, GK, COG5, NBR1, ADAMTS2, DLX5, DCAF8, PIPOX, ADAM2, STBD1, TSGA10, KIF21B, PPM1A, SPATS2L,
SMG8, ARID3A, BATF, MAGED1, CHD1, NALF1, TUFT1, ITM2C, MAFF, HSD17B3, CDC16, KDELR3, COPB2, UTY, HEXB, MMAB, AASDHPPT, GPKOW, SEC61A1, FNDC4, B4GALT4, ZMAT5, RHOBTB3, NSUN3, ZMYM2,
PARP6, CEP63, NAB2, KIF16B, KDM5A, LCE2B, TMEM258, RAB23, KLHL3, COL1A1, TM2D1, TFG, PAPPA, NPTXR, MTMR6, EFEMP2, GSAP, DST, SLC31A1, APPL2, ZFAND3, PPWD1, ATXN1, GATAD1, MERTK,
ZNF862, RNF113A, FLNC, INHBA, CCL22, HBD, PIGV, CFAP73, RNF10, MICAL2, SEC31A, ADARB2, TTLL7, NR0B1, APH1B, IRS1, ZBTB20, SEC31B, SLC75A1, OSGIN2, SDC2, NID1, AGFG1, SEC24C, DUSP8,
MYDGF, STIMATE, PDIA5, NHLH1, TMEM184B, EPHX1, LOC122539214, HSPA9, SATB2, TSPY2, ABHD4, SOX9, SEC16A, STEAP1B, YJU2B, RAD50, GPR45, EIF5A2, ATP9A, CRELD1, VEGFA, PAAF1, HLTF, ENPP1, ARMCX2,
CRISP2, DNAI7, SDC3, LAMC2, FNDC3A, KCNN3, HIPK1, SLC6A14, GOLGA4, LMCD1, GPR107, ALOX12B, SLC43A1, ZFY, AGA, RBMY1J, SRPRA, FGF20, AKR1B10, SLC50A1, LGALS8, PPIC, STX4, SERINC1, PCDH8,
PHF21A, MAPK8, MYRIP, BIRC2, ADAMTS5, APOD, USP47, OLFML2B, ARAP2, PSEN1, FEZ2, FADD, ZNHIT6, CIRBP, TAC3, ADGRL4, CDK5RAP1, TM9SF2, PPARG, SP140, ADH1A, GLRX2, HEY2, WNT11, RUNDC3A,
ACAD10, FZD10, CEP164, SOX10, KCNG1, KRT23, UBE2L6, DNAI4, EDN1, POLI, PRKRIP1, HLCS, TMEM47, MAP4K4, NDE1, TMEM87A, NAMPT, TTC4, POC1B-GALNT4, RUSF1, VPS8, KLHL12, SPATA2L, RGPD8, DYNLRB1,
MBNL2, CNGA1, KDM7A, TMED10, LRRC8D, PPP1R13B, RPS6KC1, KBTBD2, AKAP3, RAP1GAP2, RNF187, RND3, TRAK2, CREB3L1, SARAF, IRF7, RRAGC, COLGALT2, ZNF354A, FBXW4, BBOF1, ARL8B, AHSP, INTS3, ATP2A2,
PLCB1, LRRN3, UFC1, PTS, SEC22B, WHRN, ALDH6A1, ATP4B, CEMIP2, PRR16, JAM2, PLGLB2, RASAL1, HSD17B2, NAV3, UPK3A, CSNK1E, ACOT13, EIF2B4, CEP112, FGF1, HIVEP1, RYBP, NPIPB5, ZNF26,
CST2, CKAP4, NT5E, TENM3, PRKAB1, GRIN2C, WSB1, IGFBP3, ENTPD1, OR51E2, PRSS50, KRTAP1-1, GREM1, ZNF14, PHKA1, PLA2G4C, WDTC1, CUL7, TBXT, TBL2, FOXG1, CNKSR3, IQCB1, ADAM17, LY6G6C,
ZFHX4, EIF5, FZD7, PDE1C, MAGED2, PROZ, SEC62, ITGAV, CCDC169-SOHLH2, PLAC1, AKAP4, TDRD3, ALAS2, AHI1, SSR4, THAP1, HTR2A, GOLPH3L, CLK3, NUP58, ZNF212, IER2, DNAJB4, BNIP3L, THBD,
OPTN, HAO2, PRSS16, EPB42, AGPAT4, JRKL, XIAP, ARHGEF6, MAOB, ABCA5, SNAP29, PTPRE, TRPM4, ZC3H15, HSD3B2, ACSS3, AMBN, ANO10, TBC1D8B, RBCK1, PCDH17, DDX50, FDX1, MAP4, PPP1R9A,
EIF2D, COX7A1, PHLPP1, CCDC28A, KIF1A, TMEM131, HSF4, SLC6A1, PPP3CA, LRRC49, GSDMB, KDELR2, CDO1, TK2, PADI2, ACAP2, DZIP3, SOD3, CALCOCO1, HCFC2, NPAS2, SUPT3H, FBRS, SLC4A1, SLC25A38,
SEC13, ATM, ACADVL, OGA, MAP3K7, C8B, IARS1, ALG5, SPATA7, PPP2R5A

Decreased expression (813):
MSMO1, S100A4, TMEM109, STMN1, OAT, DCK, UQCR10, ADRB2, HMGCS1, INSIG1, HMG20B, HOXA5, MCM3, NSDHL, ELOVL6, SH3D19, PAFAH1B3, CD320, HSPB1, POLE2, BID, MRPL12, PYGL, HMGCR, C1QBP,
PCNA, AKT1, MYBL2, CCND3, ZNF274, DNMT1, ADI1, MYC, FEN1, DFFB, CYCS, TRIP13, MCM6, ALDOC, SLC2A6, SNRNP25, MCM5, FDFT1, CPNE3, DHCR24, GINS2, KIF20A, PARP1, BAG3, CA9,
SRSF2, AMDHD2, NUP160, PLEKHJ1, B4GAT1, SOAT2, GPD1L, CHAF1A, OXA1L, ASF1B, MCM4, NUP85, CYP51A1, TSPAN6, PLS1, TMEM50A, NELFCD, RTL10, NCLN, NUP62, ADGRE5, NDUFS3, CRYZ, IDI1, CCDC86,
POLR2L, RGS2, CISD1, SLC25A10, RPIA, CDK4, BIRC5, CENPM, SUV39H1, SQLE, MCM7, POLR2H, TATDN2, GYS1, RABL6, COG2, SMARCD2, HSPE1, TMEM14A, HOXA7, NSMCE4A, PGAM4, UBE3C, SRSF3, CSNK1G2,
FOXM1, CLUH, APEH, POLR3K, PYDC1, UBAC1, MINDY1, MRPS2, PYCR3, SPPL2A, HDAC2, KIF18B, SESN1, PRR15L, NDUFB6, HACD3, POLA2, OIP5, SNRPD3, PGRMC1, TK1, DHFR, POLR2F, TLE5, POLE3,
CCNB2, POLR2E, MCM10, LMNB1, ATRIP, PFAS, TIMM13, THOP1, TTLL12, SIGMAR1, SREBF2, MYCBP, FASTKD3, CDCA3, MVP, PSME1, ANP32A, NT5DC2, RFX5, NUSAP1, CCNF, FXN, FGFBP1, PRKCD, PMPCA,
DDX39A, CLN6, DSCC1, SLC5A6, ACLY, CAPN15, CDC45, LINC02762, MRPS7, TCTA, ZNF587B, MAD2L1, PRPF31, COX16, NAGPA, HOXA4, SDHB, PDSS1, MSH2, NOP16, DNAJC15, DHCR7, G3BP1, DEK, NTHL1,
DCTPP1, PAXIP1, DNAJA1, NAP1L4, PSRC1, SCGB1D1, ATP5F1D, PSMB10, DAZAP1, SYNE2, IPO4, DEAF1, LRIG1, XPNPEP1, THEM6, CAAP1, NLRP2B, KRT14, ASB13, CENPX, MAT2A, PCYT2, NYNRIN, PWP2, SMPD2,
TCOF1, KIF11, GTPBP8, MTCH2, SHPK, B4GALT5, GINS1, ABCC4, NAT10, NASP, UNG, SNRPA, SLC29A2, RFC3, HNRNPA2B1, CCNA2, ERCC6L, URB2, ZNF813, MCMBP, LMBR1, NEDD8, TUBGCP4, RALGDS, LBR,
POLD1, UBE2G2, BTBD1, TMX1, WDR77, PSME3, CDC7, RAD51AP1, APH1A, TOMM6, RUVBL1, QPRT, SNRPE, CHAF1B, SRD5A1, RFC5, INPP4B, HNRNPR, GTF2A2, ESRP2, LSM7, SCARB1, ABHD14A, IFI30, LGALS3BP,
MRS2, MLST8, PRPF19, RAD54L, GPS1, GRSF1, SRSF7, XRCC6, GEMIN4, EGLN1, COQ3, RHOT2, RUSC1, ACIN1, SKIC8, DNAJB1, HSD17B10, PNLIPRP2, NOC2L, IRAK1, SUPT16H, STAT6, LCMT2, PUF60, GINS3,
DLGAP5, TMEM177, WDR18, SNRPB, PFKM, MRPL34, MTHFD1, MRPL16, PLSCR1, GZMK, BORCS8, DDTL, ZDHHC6, MGAT4A, PCLAF, SYPL1, BCAP31, GNPDA1, PRPF4, PMM2, YEATS4, TIMM8A, NCAPD3, SLC25A46, FAM174C,
SPC25, KRT13, FUS, ACYP1, SZRD1, SINHCAF, HACL2, FAT2, FBL, RBM14-RBM4, DUT, SCD, UMPS, NLE1, MICA, NHP2, PRMT5, AP2M1, S100A14, LOC124905557, RMI1, PRPF38B, PPM1G, EHBP1L1, DHRS11,
LARS2, STARD7, NUP210, DEXI, HOXB2, PRKAR2B, ZNF207, TSPYL1, SHMT1, JPT2, TNFAIP8, MRPL19, TMT1A, TRAP1, DBR1, IFRD2, ZBTB24, ELAC2, GLO1, MCAT, AUNIP, TFDP1, TSEN2, DNM1L, ITPA,
BICD2, UCKL1, HNRNPM, PIMREG, ANAPC15, LSM4, BZW2, POLK, DBI, BTBD2, MEX3D, FKBP1A, TMPO, PARPBP, MVD, RHOB, FCER1A, STOML2, IL4R, CTSS, IARS2, MAT2B, CLNS1A, GNA11, POGLUT1,
COMMD9, NCAPH, GSTP1, PTBP1, MYO19, POLE, TOMM22, FKBP5, ABHD2, PES1, MRPS27, UBR7, KRT15, TIMM23, HNRNPF, TGIF2, DHX9, HAUS7, SLC25A1, HNRNPAB, EXOSC4, RRP1B, TMEM51, RUVBL2, RASSF7,
CD81, APEX1, ACACA, TCEA2, GALNT11, CYREN, LILRA6, GET3, PRKAR1B, SLC25A11, GCG, POLR1A, ANXA11, CHCHD7, GGA3, SDHA, NDC1, HYAL2, HMOX2, TSPO, SGSH, CDCA4, ILF3, HEATR3, TCTN1,
CLEC16A, HNRNPD, RHBDF2, MGAM, SDHAF3, MAP3K14, PRMT1, DUS1L, IKBKE, COLGALT1, ZGPAT, MCM9, CALM3, MDH1, TMEM160, SMC1A, PDHB, PRP4K, SLC37A4, MFN2, CDT1, LIMD2, AURKB, PTCD3, EMP2,
ATP5MC3, MAP3K6, PSMB3, EHMT2, LDLR, HADH, DSN1, PSMG1, DNAJC11, BCL7C, HNRNPA3, RSU1, ANP32E, TIMM10B, NAA10, SNN, SCGB1A1, CLTB, KBTBD4, CIAO1, MYBBP1A, TUBB, SNRPA1, SLC3A1, RBL1,
PAQR4, NDUFS6, SNRPF, GDE1, MEIS1, TKT, MREG, RRS1, MRPS34, MRPL11, GCDH, EIF4G1, MVK, SLC25A13, WDR73, NME4, CHRNA5, YWHAH, GMPR2, GTF3C4, SELENOW, IDH3B, PUS1, TRA2B, ITGB2,
LSM3, HSPBP1, HMGB3, NAAA, PA2G4, DNAAF5, NHERF1, BACE2, FANCI, SETMAR, CHORDC1, SIVA1, HARS1, KANK1, NIPSNAP1, NME1, MPDU1, U2AF2, SUMO2, POLRMT, SLC27A5, ITGB1BP1, CETN2, PCNT, TSPAN3,
SLC25A12, GCHFR, PEPD, RFC2, CENPU, IPO9, CCT5, PRKDC, PPP2R1A, ADISSP, TZMP1, MAGI1, ATP13A1, YJU2, MRPL20, PHB2, TSEN34, CLIC3, TUBB4B, FAM216A, ECHS1, SLC6A8, XRCC5, PPIH, NELFB,
CPPED1, COA3, ADAM15, FBXL6, PBK, OTULINL, IL18, RAB5C, OAS3, FCER2, PDE3A, CDK2, NPR2, SNRPD2, FAM32A, SNU13, PABPN1, DSG2, QRSL1, NCKIPSD, TIMELESS, TMEM106C, CKB, RBM38, APOBEC3C,
MAPKAPK3, UBAP2L, NFATC2IP, LY6E, MGAT4B, SNX10, PLEKHA1, UBE2M, PCIF1, SPIN2B, TIMCC, PSMD3, UXT, SECTM1, ENTR1, FAAP100, STK25, CHAD, NBEAL2, METTL8, MIS18A, ZNF276, FLNA, TRIM14, ACOD1,
ITGAE, EPHB2, SLC17A6, TACC3, HSPA8, FLOT2, DDX23, NDUFS5, NUDT19, AGL, FBXW2, CACTIN, CLEC7A, SH3GLB2, SAMHD1, ZNF324, SMARCA4, ORC6, VPS26C, PRRG4, MEN1, ZNF552, MFAP2, DDX11, LSM2,
CNNM3, DNPH1, DNTTIP2, BAZ1A, RNF126, RPL23, PHB1, NUDT3, CCNB1, TCF3, RAP1A, SPINT2, RYK, SELENOT, DEF8, CIDEB, URM1, IGSF6, NDUFA8, UBIAD1, NCAPD2, ARAP1, TSPYL4, ARF5, DENND2B,
LGALS9C, NDUFA3, RPS6KA4, PAICS, CLPP, STX10, DNAAF2, CTRB2, NDUFS7, POLA1, BEX4, AHCY, CTRL, FGR, ZNF544, KIF15, NOL8, WDHD1, MTAP, ARFGAP2, PPP2R5D, RBM23, TRMT2A, UBP1, MSH6,
SRMS, EXOSC2, UBE2L3, TUBA1B, MTARC1, GPR87, GMNN, SARS2, PLEKHA2, VBP1, EFHD2, PSMA2, RABIF, POLR2K, RLIG1, HMCES, SLC44A4, LOC128966597, SORD, TMEM33, PACSIN3, HSD17B7, ARRB1, HELLS, NDUFB7,
PSMA4, FGFR3, FAM20B, SERBP1, HEXIM1, DDX19A, APPL1, FANCA, EIF4E, MFAP4, RHOBTB2, POLD2, BRCC3, KDM1A, ALOX15, E2F8, QTRT2, MAB21L4, ISYNA1, HOXA6, GTPBP3, PGK1, ATXN7L1, SF3A1, NDUFA7,
LSP1, ZNF185, ATP5MF, COQ2, NADK, ECSIT, BPIFA1, MEMO1, PGC, ZMYM1, RAB26, BCS1L, METTL17, TMEM165, GALP, LRRC40, DNM1, NUBP2, DTL, ARL10, ANXA4, CCT7, VDAC3, GTF2H4, RPA3,
VARS1, RBMX, CCNE2, DDX46, CD180, ST14, ACSF2, C2CD5, CLN5, NNT, PGP, GALNT12, HDHD5, MRTO4, LUM, NDFIP1, PPT1, RDH11, ELAVL1, HMGB2, H1-10, LILRA2, RLN1, UGT2A3, BCKDK,
EPS8L2, RAPGEFL1, RBM3, DCAF16, AFG3L2, WDR3, CSK, PEX26, TRIM28, TRMT61B, CKLF-CMTM1, APOBEC3A_B, ACSL3, SMARCC1, ABHD11, CBX3, NUDT15, BAHCC1, BLTP2, CAPN10, NUP93, RBM12, ATAD2, CSTF1, MSRB1,
TRIM32, PTGER4, ATAD3A, SUCLG2, RIC8A, SRSF1, HDAC1, MISP, MSMB, CENPA, GLUL, CTPS1, GJB5
